# ACSL3

Organism: Homo sapiens
Source: Harmonizome dataset CM4AI KOLF21J CRISPRi Gene Perturbation Atlas
Set type: gene perturbation
Association: gene-gene perturbation associations by differential expression of gene A following perturbation of gene B
Measurement: gene expression by RNA-seq

acyl-CoA synthetase long-chain family member 3. The protein encoded by this gene is an isozyme of the long-chain fatty-acid-coenzyme A ligase family. Although differing in substrate specificity, subcellular localization, and tissue distribution, all isozymes of this family convert free long-chain fatty acids into fatty acyl-CoA esters, and thereby play a key role in lipid biosynthesis and fatty acid degradation. This isozyme is highly expressed in brain, and preferentially utilizes myristate, arachidonate, and eicosapentaenoate as substrates. The amino acid sequence of this isozyme is 92% identical to that of rat homolog. Two transcript variants encoding the same protein have been found for this gene. [provided by RefSeq, Jul 2008] (NCBI Entrez Gene Database, 2181)

Increased expression (283):
NDST4 DSG3 ABCF3 XCL1 ASB17 ALPK2 C11orf87 UBE2U TRPV5 ADAMTSL5 ABCG5 F7 GUCY2F FOXR1 LRRC52 RAX PDYN TM4SF4 TM4SF1 TMEM151A NCF1 CASP4 RASSF10 IL5RA ADTRP
SH2D6 SKOR2 SMIM5 RLN1 DLX4 SLC10A6 LHX1 PITX3 TMEM52B MRGPRX3 GHRH IRX5 PASD1 ASCL3 NLRP9 POPDC2 CHRDL2 SPAG6 GPAT2 TCP11 MUC22 TREML1 B3GNT3 IL2RG SP6
SPX ETV2 CHRNB2 THEMIS PRR22 PRDM1 IL17B NXPH3 OR9H1 SPATA31C1 RSPH4A MYEOV RAB36 IMPG1 GATA6 CNTN6 DLK1 GPR87 BLNK ALG10B BARX2 SPI1 GBP4 ZC3H11C C3orf85
LOC124906010 LOC124903372 H4C15 LY6L MEIOSIN GSTT4 ELOA2 ACOD1 LORICRIN PCDHGA9 TACR2 CACNG2 CLDN22 ELAVL4 DPF3 USH1G SLC22A16 NTRK1 PIGZ XPNPEP2 SLC6A18 SCG2 SDR9C7 SLC46A3 OR8A1
LIPC HDC S100G PIWIL3 CREB3L3 KLRF2 TLR7 CYP3A4 TMCO2 TMEM236 C3orf80 DAO ITK PCDHA3 CELF3 EBLN1 C5AR2 FBXO47 EGR2 PSORS1C1 KLK6 PIK3C2G DCSTAMP GH2 PATE2
FGF18 HK3 C8G MESP1 PRH2 SLC6A20 HOPX NRIP2 IL19 KCNK4 KCNK7 KCNK3 GLOD5 APOD LRRIQ3 KLF2 ADAM8 AKNAD1 CLEC4D COX6A2 SERPIND1 PCDHGA3 ZMYND10 HSPB9 MLC1
MMP10 SPTA1 ADCY4 CIB3 PSMA8 TMEM156 TMPRSS13 ZPBP ST18 CCDC170 ISX PADI1 DMRTB1 GSDMA SSX1 PGPEP1L TICAM1 RAD9B SNTN OR14A16 PSG3 GCSAML LHX5 LRRC74A NKX6-2
MYADML2 PRAP1 PIK3R4 PLCD4 LAMP5 ADGRD1 CHL1 TMEM102 EMILIN1 PSD4 SCN7A SLC5A10 COLQ PLEKHA8 PPP1R21 HSF2 FSTL1 PCDH17 TRIM34 MYL5 GAA EFNA5 YPEL3 SFMBT1 TJP2
FZD4 PTPRZ1 CDH3 TMEM190 OR2AG2 IL21R PLAAT4 TFDP2 GMIP ZNF692 ZFPL1 SLC16A9 KYAT3 ISM2 PIDD1 THOP1 NDC80 PPP1R1C KCNJ10 IRF6 KLRB1 C11orf58 RNF167 C19orf38 GPC5
CYP2U1 CD1D VWA7 TWF1 ETNPPL ARHGEF6 PCTP ANKRD46 ZDHHC12 LMF1 MYCN APMAP ZC3H8 PPP1CB UQCR11 NAMPT BTBD10 CTDSPL2 SLC16A3 NADK2 PI4K2A PHF7 NFS1 ALDH1B1 ARIH1
NEK8 BIK MMP28 SMIM18 TGFB2 ANXA9 SFRP5 EFNB1 SHCBP1 GAPDH DPM3 RHBDD1 GEMIN7 HAUS2 CCNG1 F2RL1 FAM204A NDUFS3 YIPF5 IFT74 NDUFAF4 ATIC PTPN12 MSANTD3 ADSS1
NAA50 STX10 PLD2 CHMP2A PARP14 ZNF334 APAF1 PGM2

Decreased expression (129):
ITGA10, RERGL, NPPC, C9orf43, ITGA11, PDZRN4, FAM186B, PABPC1L2A, EXOC3L1, TIGD3, SLC24A4, SLC39A5, NOX1, C1QL2, BTNL8, MRPL53, PKP1, CLIC5, DMRT1, FMO3, TTPA, FAIM2, FXYD2, DUSP13B, LAMB3,
SPATA31H1, ITIH4, EIF4E1B, CPLANE2, ITPRID1, POTEJ, GUCY2D, MMP20, DKK2, RGS8, RAG2, PNPLA7, ALDH1A2, EID3, SLITRK4, ZNF544, GDF15, NLRC5, HDIP1, SLC17A7, DDX60, BLOC1S6, CCDC88B, H2BC11, NLGN4X,
B9D2, TMEM242, PTGR2, NPAS1, ATP1A3, ERGIC1, CPNE1, HMBS, ST6GALNAC4, TPGS1, GEMIN8, LSM11, TRIM45, NIPSNAP3B, FRMD1, OR52A1, CER1, H3C7, TAS2R30, RSPH1, ELL3, CYP26A1, STARD8, DMAC2L, GATAD2B,
MTHFR, DNAJC25, SLC27A2, ABO, FIS1, GALK1, LHX4, FANCF, SAMD4B, ATP6V0B, ZC3H6, FXYD5, ZNF581, PLD3, RPS27A, MAPK1, C20orf96, CD7, WDR19, COL4A6, KCTD11, CASC3, ETFBKMT, TBC1D14, RHCE,
SPMIP5, CTSZ, PPP1R18, TP53I13, MRE11, DDIAS, KDELR2, LARP4, TM4SF18, UNK, CACNA2D2, MOSPD3, LRRC75B, DACT3, FRS3, GNA12, SETMAR, ELOC, SFXN5, HSPBAP1, GPC2, SPMIP4, NHSL3, PNRC1, EHMT2,
DNAAF10, BABAM2, SARAF, SMARCE1
